Tofacitinib (citrate)_C32
Homo sapiens, Harmonizome dataset Tahoe Therapeutics Tahoe 100M Perturbation Atlas

Tofacitinib (citrate) perturbation in C32 cell line (Tahoe Therapeutics)

Set type: drug perturbation
Association: gene-drug perturbation associations by differential expression of gene following drug perturbation
Measurement: gene expression by RNA-seq

Increased expression (100):
- IGFBP3 (insulin like growth factor binding protein 3)
- FN1 (fibronectin 1)
- DCBLD2 (discoidin, CUB and LCCL domain containing 2)
- PTPN12 (protein tyrosine phosphatase non-receptor type 12)
- ENO1 (enolase 1)
- CENPF (centromere protein F)
- PRKRIP1 (PRKR interacting protein 1)
- ESYT2 (extended synaptotagmin 2)
- P4HA1 (prolyl 4-hydroxylase subunit alpha 1)
- FTH1 (ferritin heavy chain 1)
- CD109 (CD109 molecule)
- NAV2 (neuron navigator 2)
- RNF145 (ring finger protein 145)
- EEF2 (eukaryotic translation elongation factor 2)
- VEGFA (vascular endothelial growth factor A)
- P4HB (prolyl 4-hydroxylase subunit beta)
- PPFIBP1 (PPFIB scaffold protein 1)
- RTN4 (reticulon 4)
- LUC7L2 (LUC7 like 2, pre-mRNA splicing factor)
- SRPK2 (SRSF protein kinase 2)
- PABPC1 (poly(A) binding protein cytoplasmic 1)
- BHLHE40 (basic helix-loop-helix family member e40)
- NPC1 (NPC intracellular cholesterol transporter 1)
- VMP1 (vacuole membrane protein 1)
- POM121C (POM121 transmembrane nucleoporin C)
- MARK3 (microtubule affinity regulating kinase 3)
- EGLN1 (egl-9 family hypoxia inducible factor 1)
- RNF19A (ring finger protein 19A, RBR E3 ubiquitin protein ligase)
- LEF1 (lymphoid enhancer binding factor 1)
- ATP1A4 (ATPase Na+/K+ transporting subunit alpha 4)
- TOP2A (DNA topoisomerase II alpha)
- PI15 (peptidase inhibitor 15)
- CAMSAP2 (calmodulin regulated spectrin associated protein family member 2)
- NPAS2 (neuronal PAS domain protein 2)
- PLA2G4A (phospholipase A2 group IVA)
- SPRED1 (sprouty related EVH1 domain containing 1)
- OSBPL10 (oxysterol binding protein like 10)
- FOS (Fos proto-oncogene, AP-1 transcription factor subunit)
- SRRM2 (serine/arginine repetitive matrix 2)
- PHLDA1 (pleckstrin homology like domain family A member 1)
- ITPR2 (inositol 1,4,5-trisphosphate receptor type 2)
- TXNIP (thioredoxin interacting protein)
- PTGS2 (prostaglandin-endoperoxide synthase 2)
- UBA6 (ubiquitin like modifier activating enzyme 6)
- ATP2B4 (ATPase plasma membrane Ca2+ transporting 4)
- MSN (moesin)
- HIPK3 (homeodomain interacting protein kinase 3)
- TPR (translocated promoter region, nuclear basket protein)
- RO60 (Ro60, Y RNA binding protein)
- SERPINA3 (serpin family A member 3)
- ZYX (zyxin)
- TAC4 (tachykinin precursor 4)
- IL6ST (interleukin 6 cytokine family signal transducer)
- YWHAG (tyrosine 3-monooxygenase/tryptophan 5-monooxygenase activation protein gamma)
- COPA (coat protein complex I subunit alpha)
- HIVEP3 (HIVEP zinc finger 3)
- MRPS6 (mitochondrial ribosomal protein S6)
- CDK19 (cyclin dependent kinase 19)
- NOTCH2 (notch receptor 2)
- STAT3 (signal transducer and activator of transcription 3)
- WWTR1 (WW domain containing transcription regulator 1)
- KMT2E (lysine methyltransferase 2E (inactive))
- LDHA (lactate dehydrogenase A)
- HIVEP2 (HIVEP zinc finger 2)
- WASL (WASP like actin nucleation promoting factor)
- SBF2 (SET binding factor 2)
- MKI67 (marker of proliferation Ki-67)
- PPP1R12B (protein phosphatase 1 regulatory subunit 12B)
- SLC2A3 (solute carrier family 2 member 3)
- ACTN1 (actinin alpha 1)
- FOSL1 (FOS like 1, AP-1 transcription factor subunit)
- SOX13 (SRY-box transcription factor 13)
- EEF1A1 (eukaryotic translation elongation factor 1 alpha 1)
- MYH9 (myosin heavy chain 9)
- LAMB1 (laminin subunit beta 1)
- UHMK1 (U2AF homology motif kinase 1)
- APLP2 (amyloid beta precursor like protein 2)
- TES (testin LIM domain protein)
- ITPRID2 (ITPR interacting domain containing 2)
- N4BP2L2 (NEDD4 binding protein 2 like 2)
- UBR5 (ubiquitin protein ligase E3 component n-recognin 5)
- CPEB2 (cytoplasmic polyadenylation element binding protein 2)
- IGF2BP3 (insulin like growth factor 2 mRNA binding protein 3)
- RCAN1 (regulator of calcineurin 1)
- TAF15 (TATA-box binding protein associated factor 15)
- PAN3 (poly(A) specific ribonuclease subunit PAN3)
- NBAS (NBAS subunit of NRZ tethering complex)
- PPME1 (protein phosphatase methylesterase 1)
- ELK4 (ETS transcription factor ELK4)
- FBXO7 (F-box protein 7)
- PHC2 (polyhomeotic homolog 2)
- ZKSCAN1 (zinc finger with KRAB and SCAN domains 1)
- KTN1 (kinectin 1)
- COL19A1 (collagen type XIX alpha 1 chain)
- MIDEAS (mitotic deacetylase associated SANT domain protein)
- CLIC4 (CLIC family member 4)
- TNPO3 (transportin 3)
- HSP90AB1 (heat shock protein 90 alpha family class B member 1)
- HDAC9 (histone deacetylase 9)
- RBM6 (RNA binding motif protein 6)

Decreased expression (100):
GAPDH, HSPA5, VGF, SERPINE2, VIM, IFI16, SCD, TMSB10, IFRD1, HLA-B, ABTB2, S100A6, TANC2, IER3, NLGN1, ACTG1, POLR2A, CPED1, MAML3, NPR2, IFI6, MARCKS, EXT1, PGK1, GNAS,
RPLP1, NAV1, REV3L, WSB1, PITPNC1, PTPRD, LMNA, LGALS3, MACROD2, RBMS3, TBC1D22A, SLC25A36, IGF1R, NDRG1, TLE4, PHF21A, PTCHD4, CDK14, RRBP1, IRF2BP2, HNRNPA2B1, MAGI2, MKLN1, ZNF704, RYBP,
CALM1, INSIG1, PLOD2, TPT1, LRRC23, SNTB1, PLCB1, CADM1, FUS, KCNQ5, PTMA, IFITM3, BZW2, SCFD2, NASP, PCDH7, PAX3, IFITM1, NAV3, PNRC1, VDAC1, HMGB1, SLC38A1, ZMYND8, CTSD,
HSP90AA1, IMMP2L, RHEB, MEIS2, STAU1, TFRC, ERO1A, ASPH, INTS6, ACSL3, TIMP3, CAVIN1, FTL, NAP1L1, TRIM2, SLC9A1, LINGO2, SSH1, SOX5, CNOT2, RNF24, GSN, TMEM123, UGP2, LSAMP
